# CPC010 A549 6H-BRD-K06217810-10.0

Organism: Homo sapiens
Source: Enrichr library LINCS L1000 Chem Pert
Set type: genes differentially expressed after treatment with a drug or compound
Resource: https://clue.io/

Up-regulated or higher (77):
- ZNF821 (zinc finger protein 821)
- ALOX5AP (arachidonate 5-lipoxygenase activating protein)
- PARD3 (par-3 family cell polarity regulator)
- ZNF329 (zinc finger protein 329)
- HSPA1L (heat shock protein family A (Hsp70) member 1 like)
- ZNF862 (zinc finger protein 862)
- TM4SF1 (transmembrane 4 L six family member 1)
- HMMR (hyaluronan mediated motility receptor)
- DDB2 (damage specific DNA binding protein 2)
- WDR7 (WD repeat domain 7)
- NPRL3 (NPR3 like, GATOR1 complex subunit)
- FOSL2 (FOS like 2, AP-1 transcription factor subunit)
- ST8SIA3 (ST8 alpha-N-acetyl-neuraminide alpha-2,8-sialyltransferase 3)
- PIGF (phosphatidylinositol glycan anchor biosynthesis class F)
- ITGB6 (integrin subunit beta 6)
- PCDH1 (protocadherin 1)
- APEX1 (apurinic/apyrimidinic endodeoxyribonuclease 1)
- TM9SF1 (transmembrane 9 superfamily member 1)
- B9D2 (B9 domain containing 2)
- LSM14A (LSM14A mRNA processing body assembly factor)
- KCNMA1 (potassium calcium-activated channel subfamily M alpha 1)
- DUSP6 (dual specificity phosphatase 6)
- ATXN10 (ataxin 10)
- COPS7B (COP9 signalosome subunit 7B)
- AGFG2 (ArfGAP with FG repeats 2)
- DBR1 (debranching RNA lariats 1)
- APC (APC regulator of Wnt signaling pathway)
- MARS1 (methionyl-tRNA synthetase 1)
- BCKDK (branched chain keto acid dehydrogenase kinase)
- ATP2A3 (ATPase sarcoplasmic/endoplasmic reticulum Ca2+ transporting 3)
- BTG3 (BTG anti-proliferation factor 3)
- GNAT1 (G protein subunit alpha transducin 1)
- CDK10 (cyclin dependent kinase 10)
- ACOX2 (acyl-CoA oxidase 2)
- CDKN1C (cyclin dependent kinase inhibitor 1C)
- EDA (ectodysplasin A)
- DCLK1 (doublecortin like kinase 1)
- ZNF83 (zinc finger protein 83)
- HAVCR1 (hepatitis A virus cellular receptor 1)
- ACOX3 (acyl-CoA oxidase 3, pristanoyl)
- EMILIN1 (elastin microfibril interfacer 1)
- CDC45 (cell division cycle 45)
- NTRK2 (neurotrophic receptor tyrosine kinase 2)
- KDM3A (lysine demethylase 3A)
- POU3F2 (POU class 3 homeobox 2)
- DNAJC6 (DnaJ heat shock protein family (Hsp40) member C6)
- MYBL2 (MYB proto-oncogene like 2)
- ASAP2 (ArfGAP with SH3 domain, ankyrin repeat and PH domain 2)
- BEX4 (brain expressed X-linked 4)
- PTGDR (prostaglandin D2 receptor)
- EIF3A (eukaryotic translation initiation factor 3 subunit A)
- GH1 (growth hormone 1)
- ASS1 (argininosuccinate synthase 1)
- TCF12 (transcription factor 12)
- ECEL1 (endothelin converting enzyme like 1)
- HTR5A (5-hydroxytryptamine receptor 5A)
- SERPINA6 (serpin family A member 6)
- CYP2E1 (cytochrome P450 family 2 subfamily E member 1)
- TANC2 (tetratricopeptide repeat, ankyrin repeat and coiled-coil containing 2)
- BABAM2 (BRISC and BRCA1 A complex member 2)
- IFNGR1 (interferon gamma receptor 1)
- GPATCH1 (G-patch domain containing 1)
- CDK5R1 (cyclin dependent kinase 5 regulatory subunit 1)
- CEP164 (centrosomal protein 164)
- ITGB5 (integrin subunit beta 5)
- CASKIN2 (CASK interacting protein 2)
- FZD1 (frizzled class receptor 1)
- KDR (kinase insert domain receptor)
- CLCN4 (Cl-/H+ antiporter 4)
- EGOT (eosinophil granule ontogeny transcript)
- MAGI1 (membrane associated guanylate kinase, WW and PDZ domain containing 1)
- EIF3M (eukaryotic translation initiation factor 3 subunit M)
- IGFBP1 (insulin like growth factor binding protein 1)
- CDC14A (cell division cycle 14A)
- BCKDHB (branched chain keto acid dehydrogenase E1 subunit beta)
- NRP2 (neuropilin 2)
- IL22RA1 (interleukin 22 receptor subunit alpha 1)

Down-regulated or lower (66):
ABCB6, ACTL7B, ACTL8, ADAM17, ADCY2, ADGRB3, ADGRL4, ADI1, AP1S1, AP1S2, ARFGEF1, ARID4A, ARMH3, ATP2A3, ATP8A2, ATP8B3, BCAP29, BRCA2, CA5BP1, CCND2, CD52, CMPK1, CPNE3, CPNE6, CPOX,
CUL9, CYP39A1, CYP4F11, DHRS2, DPF2, DUSP26, EPB41L2, FAM184A, FERMT2, FSD1, GCAT, GINS2, GRM7, GYG2, H3C11, HHEX, HSPA1A, IGHA1, IL16, KARS1, KLHL35, KRIT1, MCTP1, MTCL1, NOX1,
PHGDH, RPL3, SNX11, TAFAZZIN, TARBP1, ZNF783, ZNF787, ZNF79, ZNHIT2, ZNHIT3, ZNHIT6, ZPBP, ZSCAN12, ZSCAN16, ZYX, ZZEF1
